TMEM17
Homo sapiens, CM4AI KOLF21J CRISPRi Gene Perturbation Atlas, Harmonizome

Up-regulated genes (241):
AARS1, ABCA2, ACOT1, ACOT12, ADGRE5, ADH1A, ALDH1A2, ARHGAP36, ARHGDIB, ARID1B, ASCL5, ATP6V1G1, AVPR1B, BIRC3, BNIP5, BSPH1, C10orf105, C17orf114, C1orf74, CAMK2D, CCDC12, CCDC187, CCNE1, CCR9, CD101,
CD248, CD300LF, CDC5L, CEACAM20, CERKL, CFAP99, CHRM4, CKM, CLEC17A, CLEC18B, CLSTN1, CMTM5, CNGB1, COL25A1, COX17, CREB3L3, CRHBP, CRISP1, CROCC2, CT55, CTRB1, CXCR2, CYP2E1, CYP4A22, CYP8B1,
DCAF12L2, DENND2B, DGCR6, DNAH10, DOCK1, DPH7, DPM1, DPP9, DPPA3, EEF1E1, EGR2, ELFN2, EPPIN, FABP4, FAM120AOS, FAM135B, FAM13A, FAM25G, FAM3D, FAM90A12, FIBIN, FMOD, FSCN2, GABRA1, GABRP,
GCNT3, GH2, GINM1, GLUD2, GNGT2, GNLY, GOLGA6B, GOLGA6L7, GP1BA, GPR78, GPRC5A, GSTT2, GYPB, H2AC11, H2BC26, H2BC9, HAPLN2, HBA1, HBM, HBZ, HECTD2, HIGD1C, HMGB4, HS3ST4, IL1R1,
IL20RA, ISL2, ISM2, ITPRIPL1, JAG1, KCND3, KCNK15, KLF17, KLHL33, KLHL35, KLHL41, KRT23, KRT80, LANCL3, LBX2, LCN15, LCP2, LGSN, LIMD1, LIN28B, LOC102724877, LOX, LRRC32, LRRC74B, LRRN4CL,
LRTM2, LY6G6D, MAB21L3, MAGIX, MCM3, MICOS10-NBL1, MISP, MLN, MSH5, MTRF1L, MTX3, MYH7, MYOC, NCALD, NDP, NELFA, NEUROD2, NLRP6, NMT1, NT5C1B, NXPE1, NXPE4, OCSTAMP, OOSP4A, OR13G1,
OR2A25, OR4D9, OR52H1, OR52P1, PAX6, PCDH17, PCLAF, PDE7B, PDZD8, PGM5, PGR, PHACTR3, PHOX2A, PKLR, PLEKHA5, PLGLB2, PLPP4, PLVAP, PMIS2, PNOC, POLDIP3, PPP1R3G, PRELP, PRTN3, PSMA4,
PTN, PTPRG, RAB5IF, RASL10A, RBM11, REM1, RNF183, RPL23, RPL34, S100A5, SARAF, SCARA5, SCML4, SCN10A, SCNN1G, SDSL, SEPTIN14, SERINC4, SERPINE1, SF3B1, SF3B4, SFPQ, SFXN3, SHC4, SIRPB1,
SLC22A9, SLC26A1, SLITRK1, SLITRK6, SMIM15, SMIM22, SMIM45, SPHKAP, SPINK7, SQOR, ST8SIA5, STAP1, STMND1, SYCP3, TAFA5, TBX15, TDRD10, TEKT5, TLR5, TLR7, TM4SF1, TMEM215, TMOD4, TMPRSS11D, TRIM15,
TSGA10IP, TSPAN32, TUBB8, TYR, USP9X, WFDC8, ZACN, ZBTB16, ZDHHC19, ZFP57, ZFP90, ZIC2, ZNF157, ZNF556, ZNF780A, ZNHIT3
